CPC014 A549 24H-s1064-10.0
Homo sapiens, Enrichr library LINCS L1000 Chem Pert

Set type: genes differentially expressed after treatment with a drug or compound
Resource: https://clue.io/

Up-regulated or higher (84):
- ABCE1 (ATP binding cassette subfamily E member 1)
- ABI2 (abl interactor 2)
- ACKR4 (atypical chemokine receptor 4)
- ACTB (actin beta)
- AKR1C2 (aldo-keto reductase family 1 member C2)
- AKR1C3 (aldo-keto reductase family 1 member C3)
- AP2S1 (adaptor related protein complex 2 subunit sigma 1)
- ARPC2 (actin related protein 2/3 complex subunit 2)
- ASPN (asporin)
- ATF2 (activating transcription factor 2)
- ATF5 (activating transcription factor 5)
- ATOSB (atos homolog B)
- BEX4 (brain expressed X-linked 4)
- BTF3P11 (basic transcription factor 3 pseudogene 11)
- C11orf71 (chromosome 11 open reading frame 71)
- C1orf35 (chromosome 1 open reading frame 35)
- CASP6 (caspase 6)
- CBFA2T2 (CBFA2/RUNX1 partner transcriptional co-repressor 2)
- CBLL1 (Cbl proto-oncogene like 1)
- CCL17 (C-C motif chemokine ligand 17)
- CD4 (CD4 molecule)
- CD40 (CD40 molecule)
- CDC14A (cell division cycle 14A)
- CDKN2D (cyclin dependent kinase inhibitor 2D)
- CEP164 (centrosomal protein 164)
- CHD5 (chromodomain helicase DNA binding protein 5)
- CHRDL1 (chordin like 1)
- COL16A1 (collagen type XVI alpha 1 chain)
- COPE (coat protein complex I subunit epsilon)
- CUL4B (cullin 4B)
- CUL5 (cullin 5)
- CYP4A11 (cytochrome P450 family 4 subfamily A member 11)
- DCAF11 (DDB1 and CUL4 associated factor 11)
- DDX31 (DEAD-box helicase 31)
- DGCR6L (DiGeorge syndrome critical region gene 6 like)
- DMWD (DM1 locus, WD repeat containing)
- DNAJC6 (DnaJ heat shock protein family (Hsp40) member C6)
- DSG2 (desmoglein 2)
- DTL (denticleless E3 ubiquitin protein ligase adapter)
- ELP4 (elongator acetyltransferase complex subunit 4)
- EPRS1 (glutamyl-prolyl-tRNA synthetase 1)
- EPS15L1 (epidermal growth factor receptor pathway substrate 15 like 1)
- ETV2 (ETS variant transcription factor 2)
- FBXO24 (F-box protein 24)
- FDFT1 (farnesyl-diphosphate farnesyltransferase 1)
- FFAR2 (free fatty acid receptor 2)
- FGF8 (fibroblast growth factor 8)
- FRS2 (fibroblast growth factor receptor substrate 2)
- GNB5 (G protein subunit beta 5)
- GTF2H2B (general transcription factor IIH subunit 2B (pseudogene))
- IDH3G (isocitrate dehydrogenase (NAD(+)) 3 non-catalytic subunit gamma)
- IGKC (immunoglobulin kappa constant)
- IL21R (interleukin 21 receptor)
- INF2 (inverted formin 2)
- ITGA8 (integrin subunit alpha 8)
- KCTD14 (potassium channel tetramerization domain containing 14)
- LEPR (leptin receptor)
- LHCGR (luteinizing hormone/choriogonadotropin receptor)
- MPC2 (mitochondrial pyruvate carrier 2)
- NAXD (NAD(P)HX dehydratase)
- NGB (neuroglobin)
- NOC2L (NOC2 like nucleolar associated transcriptional repressor)
- NOL3 (nucleolar protein 3)
- NOP14-AS1 (NOP14 antisense RNA 1)
- PIN1P1 (peptidylprolyl cis/trans isomerase, NIMA-interacting 1 pseudogene 1)
- POLR2E (RNA polymerase II, I and III subunit E)
- PPP2R5D (protein phosphatase 2 regulatory subunit B'delta)
- PRCP (prolylcarboxypeptidase)
- PRKCI (protein kinase C iota)
- PUF60 (poly(U) binding splicing factor 60)
- RAC2 (Rac family small GTPase 2)
- RAP1GAP (RAP1 GTPase activating protein)
- RASGRF1 (Ras protein specific guanine nucleotide releasing factor 1)
- RPAP1 (RNA polymerase II associated protein 1)
- SHTN1 (shootin 1)
- SLC5A6 (solute carrier family 5 member 6)
- SRCAP (Snf2 related CREBBP activator protein)
- STK10 (serine/threonine kinase 10)
- STUB1 (STIP1 homology and U-box containing protein 1)
- TBC1D31 (TBC1 domain family member 31)
- TBX10 (T-box transcription factor 10)
- TGFBR2 (transforming growth factor beta receptor 2)
- TRIM13 (tripartite motif containing 13)
- WSB1 (WD repeat and SOCS box containing 1)

Down-regulated or lower (119):
- EED (embryonic ectoderm development)
- HLA-DMA (major histocompatibility complex, class II, DM alpha)
- PPP1R26 (protein phosphatase 1 regulatory subunit 26)
- RFC2 (replication factor C subunit 2)
- ALOX12 (arachidonate 12-lipoxygenase, 12S type)
- CDKL5 (cyclin dependent kinase like 5)
- FRAT2 (FRAT regulator of Wnt signaling pathway 2)
- PSME2 (proteasome activator subunit 2)
- ATP6V1D (ATPase H+ transporting V1 subunit D)
- FIRRM (FIGNL1 interacting regulator of recombination and mitosis)
- ACTR5 (actin related protein 5)
- STAMBP (STAM binding protein)
- NUP93 (nucleoporin 93)
- GPR25 (G protein-coupled receptor 25)
- ABCD3 (ATP binding cassette subfamily D member 3)
- PGRMC1 (progesterone receptor membrane component 1)
- PRKACA (protein kinase cAMP-activated catalytic subunit alpha)
- HROB (homologous recombination factor with OB-fold)
- GBP1 (guanylate binding protein 1)
- CCL19 (C-C motif chemokine ligand 19)
- ZNF862 (zinc finger protein 862)
- ANKHD1 (ankyrin repeat and KH domain containing 1)
- ANKRD36BP2 (ankyrin repeat domain 36B pseudogene 2)
- ASB1 (ankyrin repeat and SOCS box containing 1)
- ARMC9 (armadillo repeat containing 9)
- HIF1AN (hypoxia inducible factor 1 subunit alpha inhibitor)
- RAB27A (RAB27A, member RAS oncogene family)
- GNPDA1 (glucosamine-6-phosphate deaminase 1)
- ARMC8 (armadillo repeat containing 8)
- WDR83OS (WD repeat domain 83 opposite strand)
- QTMAN (queuosine-tRNA mannosyltransferase)
- BLCAP (BLCAP apoptosis inducing factor)
- GFI1B (growth factor independent 1B transcriptional repressor)
- H2AC8 (H2A clustered histone 8)
- CD69 (CD69 molecule)
- PAFAH1B3 (platelet activating factor acetylhydrolase 1b catalytic subunit 3)
- OXCT1 (3-oxoacid CoA-transferase 1)
- PPAT (phosphoribosyl pyrophosphate amidotransferase)
- ADCY1 (adenylate cyclase 1)
- BDH2 (3-hydroxybutyrate dehydrogenase 2)
- ZNF83 (zinc finger protein 83)
- CCT3 (chaperonin containing TCP1 subunit 3)
- DEGS1 (delta 4-desaturase, sphingolipid 1)
- ALX3 (ALX homeobox 3)
- JMJD6 (jumonji domain containing 6, arginine demethylase and lysine hydroxylase)
- CENPA (centromere protein A)
- GUCY1A2 (guanylate cyclase 1 soluble subunit alpha 2)
- CLPTM1 (CLPTM1 regulator of GABA type A receptor forward trafficking)
- ANXA5 (annexin A5)
- ARHGAP26 (Rho GTPase activating protein 26)
- CAPN1 (calpain 1)
- HFE (homeostatic iron regulator)
- AMACR (alpha-methylacyl-CoA racemase)
- GM2A (ganglioside GM2 activator)
- TOR1A (torsin family 1 member A)
- CACNB1 (calcium voltage-gated channel auxiliary subunit beta 1)
- GNB3 (G protein subunit beta 3)
- CIAO3 (cytosolic iron-sulfur assembly component 3)
- FAM153A (family with sequence similarity 153 member A)
- CYP2D6 (cytochrome P450 family 2 subfamily D member 6 (gene/pseudogene))
- APAF1 (apoptotic peptidase activating factor 1)
- CACNA1I (calcium voltage-gated channel subunit alpha1 I)
- KXD1 (KxDL motif containing 1)
- NRIP3 (nuclear receptor interacting protein 3)
- COL5A1 (collagen type V alpha 1 chain)
- FAM149B1 (family with sequence similarity 149 member B1)
- GPRC5B (G protein-coupled receptor class C group 5 member B)
- AP4S1 (adaptor related protein complex 4 subunit sigma 1)
- CD7 (CD7 molecule)
- IKBKE (inhibitor of nuclear factor kappa B kinase subunit epsilon)
- ACTB (actin beta)
- ARHGAP35 (Rho GTPase activating protein 35)
- CARMIL1 (capping protein regulator and myosin 1 linker 1)
- CHD7 (chromodomain helicase DNA binding protein 7)
- TFDP1 (transcription factor Dp-1)
- DAXX (death domain associated protein)
- EPS8L2 (EPS8 signaling adaptor L2)
- TP53BP2 (tumor protein p53 binding protein 2)
- AAK1 (AP2 associated kinase 1)
- NR2E3 (nuclear receptor subfamily 2 group E member 3)
- SATB1 (SATB homeobox 1)
- TGFBR2 (transforming growth factor beta receptor 2)
- MAPK13 (mitogen-activated protein kinase 13)
- GMIP (GEM interacting protein)
- FOSL1 (FOS like 1, AP-1 transcription factor subunit)
- LAGE3 (L antigen family member 3)
- STAT5B (signal transducer and activator of transcription 5B)
- ELP5 (elongator acetyltransferase complex subunit 5)
- LRRC15 (leucine rich repeat containing 15)
- CES3 (carboxylesterase 3)
- CHML (CHM like Rab escort protein)
- SMYD3 (SET and MYND domain containing 3)
- CNIH1 (cornichon family member 1)
- FOLH1 (folate hydrolase 1)
- CCNC (cyclin C)
- EIF4EBP1 (eukaryotic translation initiation factor 4E binding protein 1)
- ANKRD2 (ankyrin repeat domain 2)
- PARP2 (poly(ADP-ribose) polymerase 2)
- DUSP3 (dual specificity phosphatase 3)
- AP1S1 (adaptor related protein complex 1 subunit sigma 1)
- ESS2 (ess-2 spliceosome associated protein)
- ZNF91 (zinc finger protein 91)
- CEACAM21 (CEA cell adhesion molecule 21)
- LSR (lipolysis stimulated lipoprotein receptor)
- AURKA (aurora kinase A)
- ADGRE3 (adhesion G protein-coupled receptor E3)
- ALAD (aminolevulinate dehydratase)
- PVR (PVR cell adhesion molecule)
- CD86 (CD86 molecule)
- FXYD3 (FXYD domain containing ion transport regulator 3)
- CPNE6 (copine 6)
- KIFBP (kinesin family binding protein)
- ITFG2 (integrin alpha FG-GAP repeat containing 2)
- CD68 (CD68 molecule)
- ASTN1 (astrotactin 1)
- BHLHE40 (basic helix-loop-helix family member e40)
- HCG4 (HLA complex group 4)
- AMIGO2 (adhesion molecule with Ig like domain 2)
- LINC01565 (long independently transcribed non-coding RNA 1565)
